CPC014 HA1E 6H-s1080-10.0
Homo sapiens, Enrichr library LINCS L1000 Chem Pert

Set type: genes differentially expressed after treatment with a drug or compound
Resource: https://clue.io/

Up-regulated or higher (48):
CRY2, GPER1, POLR3F, CPNE6, CA12, HSPA1A, SLC22A1, NCR3, SSTR3, ERC2, NOTCH1, SRC, PLXDC1, OR7C1, CIZ1, RETREG2, IPO9, SNAPC3, PODXL, DENR, TRIM13, NAXD, ACTB, TMEM109, DUSP3,
ABCC3, ARHGAP28, AAK1, DSG2, ABCG1, CRTC3, SPINK2, TIMELESS, PLXNA1, NPRL3, DRG1, APOBEC3A, SLC38A6, NUP85, RFX1, MAP2K2, ATP6V0A2, SLC30A10, CLPX, MARCKS, SIKE1, PRX, GADD45B

Down-regulated or lower (41):
TSKU, CPOX, ZNF148, KNL1, RPL39L, CALY, LPGAT1, APOOL, ZNF91, CEACAM1, ITSN1, GGCX, KAZN, PCLAF, RGS10, FPGS, ATP5MJ, ITGA10, TNIP1, DTNA, CRK, OR10J1, HBB, ASF1B, IGHM,
BRD3OS, HAVCR1, ZNF862, ZMIZ1, CD164, PSMA2, CACNA1I, NOP14-AS1, ISG20L2, ZNF83, FBXO28, HOMER2, PTPN1, ARHGEF17, ZNF821, ERBIN
